YES1 knockdown 96h HCC515
Homo sapiens, Enrichr library L1000 Kinase and GPCR Perturbations

Set type: genes differentially expressed after knockdown, knockout, mutation or overexpression of the named gene
Resource: https://clue.io/

Up-regulated or higher (300):
ABCD2, ACHE, ACSL3, ACTL7B, ADGRE1, ADRA1B, AFF4, AHI1, AKAP6, AKIRIN2-AS1, ALDOC, ALOX12B, ANKMY2, ANKRD26, ANKRD36BP2, ANKZF1, ANTXR1, AP4E1, ARFGAP1, ARFGEF2, ARHGAP24, ARK2N, ARMH3, ASAP2, ASCL2,
ATP1A3, BAZ2B, BCAT2, BCL2, BICC1, BMP8A, BMP8B, BPY2, BTRC, C14orf93, CABP5, CAMTA1, CANT1, CAPN10, CARF, CCDC102B, CCDC22, CCDC82, CCNG2, CCT6B, CCT8, CDC14A, CDH6, CDK10, CDKN2D,
CEP112, CEP131, CGGBP1, CHRNB3, COL4A4, COLQ, CRHR1, CRK, CRYBA1, CRYBB2, CXXC1, CYTH3, DDR1, DISC1, DNAH17, DNAJB12, DNAJC4, DRD3, DUSP3, DUSP8, DYM, EBP, EFNA2, ENSA, EPN1,
ERAP2, ERCC4, ESR2, ESRRA, EVPL, EXOSC1, EXTL1, FASTK, FBXO4, FBXO40, FCGR1A, FGF12, FGF22, FHIP2B, FOXD3, FOXP3, FRMD4B, FUT7, GALNS, GALR2, GATB, GBF1, GFM1, GGTLC2, GLI2,
GLP2R, GP6, GPR135, GPR4, GRIN2D, GRK2, GSR, GSTM1, GTF2I, H2AC4, H3-4, HERC4, HIPK3, HMGCS1, HNF1A, HOXA2, HSD17B3, HSPA12A, IER2, IFNA1, IFNA17, IKZF4, IL5, INO80D, INSL3,
ITPK1, KAT2A, KCNJ5, KCNK15, KIF25-AS1, KLF3-AS1, KLHL11, KMT2D, KRT34, KRT35, KRTAP4-7, KRTAP5-8, LAGE3, LARP4B, LBX1, LDLR, LHB, LIG3, LIMA1, LINC00588, LMAN2L, LMTK2, LMX1B, LOC100134713, LOC100507424,
LOC92249, LRPPRC, LRRC32, LUZP1, MAGEA11, MAGEA8, MAGEB4, MAL, MAP4, MAPK14, MAPK4, MAPK8IP3, MASP1, MBL1P, MCF2, MCPH1, MEAK7, METTL2B, MFGE8, MGAT5, MLLT10, MRM3, MRTFA, MTCH2, MVD,
MYH6, NCOR2, NECAB3, NEU2, NIN, NIPBL, NOCT, NOD1, NOL10, NOP14-AS1, NPAS1, NPR3, NSUN7, P3H3, PCDHA2, PDCD6, PDE11A, PDE3A, PDE7B, PDPR, PHOX2B, PIGP, PILRB, PKIG, PLAT,
PLD1, POLM, POLR2J2, POU2F2, PPP1R7, PRDM8, PRKD1, PSAP, PSPH, PYGO1, RAB28, RAB3B, RAF1, RAP1GDS1, RASAL2, RAVER2, RBM4B, RBMS2, RBMXL2, RBMY2FP, RHBDD3, RHOB, RIBC2, RNF187, RPL15,
RPL19, RUNX1, RXFP3, S100A2, SCAND2P, SCARB1, SCRIB, SCRN3, SEC14L3, SENP6, SFSWAP, SGCB, SGPL1, SH2B1, SHCBP1L, SHH, SLC12A4, SLC25A42, SLC5A7, SORT1, SPACA1, SPEF1, SPTBN5, SPTLC2, SRC,
SREBF2, STAT5B, STEAP4, STMN3, TAF7L, TAFAZZIN, TAS2R14, TBC1D2, TBCE, TBX4, TCF12, TEX13B, TFEB, TGFBR1, THAP9, TLR7, TLX2, TM9SF4, TMA16, TMA7, TMEM258, TNKS, TNP1, TNR, TNS4,
TRGV5, TRMT112, TRMT9B, TSLIG2, TSSK1B, TTLL5, TUBG1, UBR5, ULBP1, VARS1, VPS26C, VPS53, WBP4, ZBTB33, ZBTB7C, ZMYND10, ZNF205-AS1, ZNF268, ZNF286A, ZNF471, ZNF638, ZNF688, ZNF764, ZNF780B, ZNF81

Down-regulated or lower (300):
F2RL3, LAD1, LOC100128640, RPS18, NPHP4, HS2ST1, NUFIP1, MYO5A, EMC2, IL3, NOL6, PTPN14, NSG2, KAT8, CAMK2A, NTSR1, SETD4, BCL2L1, MOB1A, TIPRL, NMUR1, KRT31, IER3, FGF16, MTFR1,
FBP2, KCNQ3, RRH, ADCY10, METTL13, POU2F1, VENTXP1, ACRV1, DNAJC8, LRRC23, CD55, RPS10, PACRG, LINC00328, PNLIPRP2, LIMS3, GRM7, CIAPIN1, TWF1, CCZ1, IDI2-AS1, SLC67A1, DAPP1, H2AX, OR10C1,
SLC30A3, FAM32A, C2orf68, MAP3K5, POP1, DUSP21, LTK, WHRN, RAB3A, C1D, KCNJ14, KALRN, TPM3, AGXT, PTPRH, PICK1, CYP2C19, RPS23, RBBP6, TMEM238L, GPC4, PHF24, ADAM18, DFFB, CD3E,
PPP2R1B, PRPF4, PPP2CB, PIAS1, FMO6P, C5AR2, TAF5, LRRC61, SUOX, MATCAP2, EMILIN1, PCSK2, TOR1A, HEG1, GRIP1, MOG, HTN3, DCAF17, TBC1D10B, FOXF2, UGT8, UBE3B, RAPSN, C1orf21, LOC646934,
GIGYF2, NDP, MTMR6, UBQLN4, GAP43, ZNF280A, DDX47, PCDH1, CDX2, MTHFS, ATG10, CARM1, CABP1, PLEKHA5, CSRP1, LRCH3, CYLC1, ZNF180, CHPF, GDF15, REPIN1, LGI1, PPM1B, IQSEC2, DDAH1,
ALG5, RPL39, PKMYT1, VDAC3, MATN1, DPH5, NDST3, PART1, MYF6, GAPDH, FAM234B, LOC145678, NEUROD4, MRPL20, CH25H, ERCC3, ADAMTS12, RPS3A, DTYMK, EYA3, CEBPA, HOXB8, H2AC15, TIMELESS, LY96,
NFU1, MTAP, SKAP1, OR52A1, ZNF239, HUWE1, LIPF, TLE1, C14ORF56, SCARA3, ADAM23, TRPM6, COIL, MRPS12, RABL6, SLC6A5, IFT88, ERC2, RPL9, SUSD5, BARX2, SLC4A8, MUSK, TACC1, CACNA1F,
SLC13A3, SYT12, ADRB1, ADAMTS8, MCCC1, MEG3, OTUD4, KIF18B, TP63, CCR7, FNDC4, RPL7A, SLC26A10P, PQBP1, BCAR3, SLC25A6, TMC7, GRIN2B, DNAJB14, LOC100507164, RGR, PCDH11X, HRG, IL18RAP, KCNV1,
AUNIP, FBXO41, IGH, UCHL5, PRR4, TRIM26, MYOZ1, RIMS1, GTF2F1, SUPT3H, CACNA1I, SDK2, OCLM, SLC4A7, LOC729799, SEC14L4, ADAM20, KLRF1, C1orf105, TBC1D15, GPR31, LINC00837, DCLRE1B, CYP26A1, POU6F1,
DTNA, CCDC106, CLN8, SPRED2, LRP8, CCDC33, PTPN22, BAZ2A, EDA, ZNF518A, AMPD3, IL20RA, DNA2, STK3, IGHMBP2, LCAT, DGCR11, C1orf50, MTRF1L, ANXA2, TMEM243, SPART, PCDHGB6, LILRP2, KRT32,
PGAP1, GRIK4, NUP42, CNTN2, CASQ1, PVT1, NT5C2, PSMC1, VGLL4, ITGB5, NUP214, UNC5C, OR2H2, SLC9A1, MRE11, MYO19, MAGEF1, NEUROD6, SRPRA, LGALS9, MYL6B, ATAT1, SP3P, CD80, OR12D2,
LDHAL6B, TEDC2, CXCR4, BCL2A1, SH3BP1, TRAF3IP3, NYX, CEP83, H2AC17, EPHA5, C3orf36, NPR2, USP29, LOC100130741, CDKL1, CASP7, SCG3, GOLGA8G, FEM1C, TAF1C, FOXM1, NACA2, KIF21B, SLC17A2, ADAM22
